Silenced gene: FUT10
Species: Homo sapiens
Database: CM4AI KOLF21J CRISPRi Gene Perturbation Atlas, Harmonizome

Up-regulated genes (199):
TFAP2A, SLC25A52, MSX1, TRIM77, USP45, SHH, H1-2, ZC3HAV1, VSX2, CRIP1, ARID5B, NXPE4, CACNG1, PPP1R14D, POMZP3, PRTN3, GCSAM, CYBB, KCNK4, OR52H1, B3GALNT1, FSCN1, LNX2, C6orf120, OCSTAMP,
KRT15, ANKRD55, PCGF2, ZNG1C, CALML4, TG, VIL1, SMIM33, OTUD6A, SLC44A2, CFAP47, OSR2, PSPH, RNF19B, FOLH1, FAM193B, GALNTL5, GUCY1B1, PCDHB6, ATF1, CATIP, OSGIN1, SPATA31A6, GPR37L1, EPS8L2,
CFHR3, TRIM15, ETV2, MORC2, IL1RN, TRPC4AP, TNFSF13, AZGP1, SLC35G5, CRCP, MROH5, SLC38A3, CYB5A, DGKA, PCDHA7, PIGZ, FGL2, CTRC, MDFIC2, NAA11, ASTL, HECTD2, TSSK2, NMD3, LST1,
TLR6, HERC1, H2BW2, RNPS1, CHTF8, SH2B3, GJC2, TMEM191B, HINT2, LOC122539214, GC, FAM20A, ZNF564, IZUMO3, MAP7D3, GPX5, CST1, EPHB1, SLC24A1, SLC17A8, GATA4, CDK5R2, IL11RA, DRD2, MAGEC3,
TAS2R19, B3GNT8, TGM6, TREH, TNFAIP6, TFEC, ZNF746, F2RL3, RGSL1, AMER3, GID4, PDIA2, F13B, SGCE, NANOS2, GOLGA8J, OR10A6, BTRC, MINK1, CHMP4A, ANKRD34C, VWA5B2, TMEM176B, EPHX3, ARMH2,
PHIP, KCNJ15, NLRP3, SPAG8, ABCC10, MYH13, TM4SF20, SMPD1, RSAD2, NUTM2D, NCR3, PF4V1, ESF1, LRRIQ4, DGAT2, TCF21, CSNK1D, PCDHB13, PLEKHF1, COL4A4, C7orf57, WFDC9, F2RL2, POTEF, TNFRSF6B,
SPRY4, FGB, MAEL, CCR8, TCAP, ST6GALNAC2, ZPLD1, TMEM176A, LY86, ACE2, C12orf71, PALM3, CLNK, SBSN, GPATCH11, KCNQ3, PADI6, C3AR1, PDC, LPA, HEPACAM2, AP1S3, CAPN14, TOPBP1, TMEM82,
CCAR2, CCL3L3, MYLK2, ATRN, LBX2, ZNF556, NEUROD2, ERAP2, EXOSC8, OR10A4, VPS13D, CHRND, SLC36A3, CLPP, NEU4, EFR3A, CCDC186, MRC1, STAMBP, PCDHGA2, SHOX, ICAM2, VCX3B, PGA3
